Indomethacin-9.6 mg/kg in Water-Rat-Kidney-3d
Rattus norvegicus, Enrichr library DrugMatrix

Set type: genes differentially expressed in rat or human cells and tissues after a compound
Resource: https://ntp.niehs.nih.gov/drugmatrix/

Up-regulated or higher (356):
Psma6, Rangrf, Pxmp2, Atp6v1h, Acp5, Hspa8, Gchfr, Eif3g, C5h1orf210, Timm8a1, Ppp2ca, Psme1, Med6, Fuca1, Wfdc2, Sulf2, Dnaja2, Crb3, Nudt14, Bambi, Ndufb11, Tatdn2, Slc25a10, Eif2s2, Ehhadh,
Pbld1, L3hypdh, Mtarc2, Vps25, Bud31, Mrpl27, Ciapin1, Gclc, Guk1, Abhd14a, Dio1, Chdh, Aldh6a1, Mfn2, Pccb, Ugp2, Pgam1, Pts, Ces1c, Mrps25, Rhoa, Selenof, Folr1, Manf, Coa5,
Eci3, Vps29, Fmo1, Timm21, Crtap, Pkib, Fth1, Cltrn, Rhoc, Abhd14b, Psmd6, Banf1, Tbca, Zfyve21, Rps17, Zfand6, Sdcbp, Kansl2, Taldo1, Gldc, Tst, Scp2, Acadl, Slc22a18, Rps8,
Calm3, Pck1, Agxt2, Cryz, Alb, Msrb1, Mrpl41, Fcgrt, Timm10, Upb1, Pnpla2, Ybx3, Hnmt, LOC494529, Gpx3, Arid2, Mrps5, Park7, Mgp, Mrpl21, Pabir1, Ncbp1, Pkd2, Nubp1, Sar1b,
Churc1, Pnp, Mrpl17, Pacc1, Sft2d1, Mrps35, Gal, Ak3, Dnpep, Tmem14c, Ephx1, Pgk1, Atp5mc1, Rps5, Suclg1, Comt, Glod5, Rpl35a, Cp, Polr2c, Rraga, Mat2b, Ccl6, Rarres2, Arf4,
RT1-Da, Hibadh, Bola1, Cmbl, Gnpnat1, RT1-DMb, Dnajc8, Rpl10a, Psma5, Maf1, Ttc1, Rab11a, Nr1h4, Prkd3, Tmem183a, Npm1, Klk1b3, Bkgd, Adh1c, Yrdc, Mrps30, Mrpl50, Bri3, Glyatl2, Atp6v0b,
Pgcka1, Cisd1, Idh3g, Maf, Hspe1, Nme1, Nob1, Fcf1, Cpped1, Rpl32, Cib1, Dph3, Amfr, Dcn, Usp5, Timm17a, Trir, Timm23, Plpbp, Swi5, Iah1, Hp, Fn3k, Tpt1, Rps11,
Sdhd, Fabp1, Rps20, Fbxo9, Adi1, Mrps33, Cops9, Inmt, Slc7a7, Slc22a2, Rnasek, Pecr, Kcna2, G0s2, Klf15, Lamtor1, Tmem126a, Cotl1, Hexa, Kif21a, Alad, Rpl23, Slc37a4, Ctsh, Pold4,
Bdh2, Pfdn2, Spns1, Necap1, Cdo1, Adtrp, Pcbp4, Chd1l, Hsbp1, Ddc, Ethe1, Glrx3, Rida, Ldha, Klc4, Cdk5, Rpl6, Sub1, Gnmt, S100a9, Atp6v1f, Atp5pb, Nit1, Macrod1, Prelid1,
Ankrd37, Ndufs7, Epcam, Emc3, Btf3, Gsta2, Rpl39, Lrpap1, Trappc6a, Rnf181, Higd2a, Acaa1b, Lyplal1, Ibsp, Cyp2e1, Cyb5a, Ndufb5, Fmc1, Ptcd3, Commd5, Anapc5, Scnm1, Anapc2, Rps19, Hikeshi,
Pfdn5, Atp5po, Rps6, Lyz2, Gemin6, Yipf5, Tmem11, Rheb, Mrps18b, C1h11orf58, Pip4k2c, Rbis, Anapc11, Spred2, Mrpl53, Nipsnap1, Washc3, Kgd4, Cstb, Snn, Thnsl2, Fmnl1, Ppfia4, Ppp1ca, Ufsp2,
Kiaa1191, Mgat3, Degs1, Ndufv2, Mgst1, Dars1, Lrp2, Taf11, Eif3h, Snrpel1, Cyp51, Pebp1, Bnip3l, Sult1c2a, Ran, Erlin1, Ndufa10l1, Gipc2, Pdcd6, Rbp1, Lamtor3, Ciao2b, Zfp746, Srsf5, Txn1,
Nat8f3, Mcrip2, Slc7a9, Rbm3, Bsg, Tmlhe, Clpx, Pnpt1, Tsen34, Mcee, Nit2, Hmgb1, Eef1g, Hoga1, Ldhal1, Selenoh, Acaa2, Nudt7, Ptgds, Uqcrc2, Ndufa3, Cd74, Psma2, Cox7a2l, Ggh,
Rps3a, Tmem50b, Grpel1, Sult1a1, Sec11a, Spcs3, Decr1, Fads3, Nsmce2, Apoc1, Ube2f, Prodh1, Gabarap, Ciao2a, Sdhb, Zfp541, Rbpms2, Pdcd6ip, Stmp1, Tpd52l2, Gk, Nlrp6, Mccc1, Acd, Calml4,
Erp29, Gsta3, Plaat3, Farsb, Cbr4, Tprg1l

Down-regulated or lower (244):
Igfbp5, Tgoln2, Myh9, Msmo1, Hk1, Cdh1, Egf, Rnpep, Pmpca, LOC103690178, H1f0, Rps15, Mmp2, Umod, Sumo3, Gstt3, Rhcg, Slc35b3, Acp2, Defb1, Stmn1, Plau, Clcnka, Ubqln1, Chchd3,
Jade1, Ndel1, Adam15, Nlgn2, Nrep, Tubb4b, Slc3a1, Hmgn3, Ppp2cb, Slc6a18, Ahcy, LOC690109, Rpsa, Tff3, Use1, Csde1, Jun, LOC100125365, Zeb1, Paxx, Osbpl9, Mag, Nme3, Spon1, Rbm39,
Micos10, Dcxr, Dpp7, Tspan3, Rtl8a, Fahd2a, Slc22a12, Anxa5, Ankrd10, S100a16, Irf2bpl, Cxxc5, Fdx2, Samm50, Agrn, Sert1, Adora3, Aif1, Srrm2, Tagln2, Rnf19a, Map4k3, Mrpl28, Slc6a8, Ppp1r1a,
Uba2, Lcp1, Ppfibp1, Rpl12, Dexi, Fgf9, Dek, Akr1b1, Ivd, Pah, Hao2, Akt2, P4hb, Zc3h15-ps3, Pgap6, Tmem256, Mpp1, Rfk, Trak1, Ctbp1, Atp5mc3, Ccn2, Gbe1, Rbbp6, Pttg1ip,
Apcs, Fmo3, Snw1, Snx5, Trim35, Cxhxorf38, Plec, Canx, Diaph1, Anxa1, Sptlc1, Glul, Pcsk7, Eef2, Ppp1cb, Ugdh, Cox7b, Crym, RGD1564906, Slc4a4, Gstp1, Atp6ap2, Gnb1, Fbxw5, Inhbe,
Cxcl12, Lsm14a, Fbln5, Arl6ip5, Fbp1, Gucy1b2, Bex3, Dpp4, Nedd4l, Acyp1, Mrfap1, Eif5, Rdh16, Hmga2, Cx3cl1, Rbm8a, Haao, Akap17a, Nomo1, Btg2, Nxt1, Psph, C10h5orf15, Acss2, Acadm,
Hadh, Sccpdh, Gatm, Tacr1, Dstn, Nme2, Cisd3, Prph, Eln, Atp1b1, Wwc2, Tmem65, Cltc, UGT1A6, Cpeb4, Myadm, Sparc, Itgb1, Col6a3, Akr1a1, Tollip, Uqcrh, Kmt2b, Atp2b1, Med1,
Dusp3, Cfl1, Emc10, Kank1, Lhpp, Zfp469, Cndp1, Dnajc24, Calb1, Slco1a8, Gsr, S100a4, Selenop, Rab17, Son, Cbs, Etnk1, Plpp3, Flna, Nptxr, Fos, Dapk1, Mrpl16, Atp5f1a, Ap2m1,
Ndrg1, Fxyd2, Osgin1, Babam2, Tmem51, Rbbp7, Tgm2, Zfp36l1, Depp1, Hnrnpm, Mpc1, Zfp451, Akr7a3, G6pc1, Ifrd1, Pnrc1, Atf3, RGD1561181, Cryab, Mpnd, Immt, Ermard, Aifm1, Tceal9, Bckdhb,
Zfp36, Slc16a1, Hmgn1, Spats2l, Oplah, Tns1, Slc38a2, Smco4, Fam120a, Adamts1, Ryk, Thtpa, Bmal1, Acsm2, Txnip, Atrnl1, Hbs1l, Rab29, Laptm4b
